# CPC006 NCIH1836 6H-chemistry 2804-10.0

Organism: Homo sapiens
Source: Enrichr library LINCS L1000 Chem Pert
Set type: genes differentially expressed after treatment with a drug or compound
Resource: https://clue.io/

Up-regulated or higher (137):
MAU2 ZP2 APOC4 ABAT SIKE1 TWF2 FTSJ1 IFT81 RNF34 STXBP2 CYP2R1 DPF2 ANKRD36BP2 CDHR1 SNCA ERLIN1 ITPR1 CCL25 CACNB2 DECR1 EDA CLN3 DTL DEFB1 BMAL2
SORBS3 C2 GABRG2 CYB561 RER1 ASGR1 SOD2 CASP6 ELF5 PTK2B CYP2W1 P4HA2 KCNK1 AURKA MELK HNRNPA3 DNAH9 BSPRY AICDA COL8A2 DICER1 ANKRD10 PLXDC1 DBH HSP90B1
TMEM97 SYK ADH5 ABCA5 GRIK1 C6orf62 ESR1 ASB4 SMC1A UBE3B ZNF83 MVB12B NREP APOE SCP2 CCR9 VIPAS39 KLHL21 JPT2 RFX1 CEP104 ALDOB FAM168B BRCA2 SLC22A1
ASRGL1 RFPL2 AMDHD2 CYLD GYG2 ODR4 CCDC91 CEP97 SLC3A2 INVS GLRA3 ZNF586 C5 SPINK2 APEH SPPL2B HSPH1 ABCA1 JUN LYRM1 CTRB2 POLR3F SYNGR3 PPP1R14B AOC4P
FAM234B ADSL ANP32A SRGN ATXN10 FOXC2 C2orf42 ITGA6 ARG2 PLXNA1 REG1CP CASKIN2 GREM2 TIMP2 PHGDH AKAP9 PWP1 ASGR2 SOX11 CALM3 TARBP1 CAT ACO2 ENTREP3 STX1A
PODXL AASS GYPA HNF4G EI24 RBM15B GZMK ELAC2 ZNF821 MNAT1 UBE2C SNHG20

Down-regulated or lower (57):
- ALDOA (aldolase, fructose-bisphosphate A)
- CCDC33 (coiled-coil domain containing 33)
- BCL11A (BCL11 transcription factor A)
- FGF2 (fibroblast growth factor 2)
- MIR9-1HG (MIR9-1 host gene)
- TAF6 (TATA-box binding protein associated factor 6)
- CLEC1B (C-type lectin domain family 1 member B)
- CDT1 (chromatin licensing and DNA replication factor 1)
- MMP1 (matrix metallopeptidase 1)
- NEU2 (neuraminidase 2)
- COPB2 (coat protein complex I subunit beta 2)
- NR4A3 (nuclear receptor subfamily 4 group A member 3)
- HBS1L (HBS1 like translational GTPase)
- HAVCR1 (hepatitis A virus cellular receptor 1)
- LAPTM4A (lysosomal protein transmembrane 4 alpha)
- WASHC3 (WASH complex subunit 3)
- CGA (glycoprotein hormones, alpha polypeptide)
- CALHM2 (calcium homeostasis modulator family member 2)
- CLSTN1 (calsyntenin 1)
- CCL22 (C-C motif chemokine ligand 22)
- EPOR (erythropoietin receptor)
- ALDH9A1 (aldehyde dehydrogenase 9 family member A1)
- NRG1 (neuregulin 1)
- NPAS2 (neuronal PAS domain protein 2)
- PSG1 (pregnancy specific beta-1-glycoprotein 1)
- AXIN1 (axin 1)
- PCMT1 (protein-L-isoaspartate (D-aspartate) O-methyltransferase)
- NOX1 (NADPH oxidase 1)
- B4GALT7 (beta-1,4-galactosyltransferase 7)
- TEF (TEF transcription factor, PAR bZIP family member)
- NALF2 (NALCN channel auxiliary factor 2)
- FGF14 (fibroblast growth factor 14)
- FN3K (fructosamine 3 kinase)
- CARTPT (CART prepropeptide)
- ATP6V0E1 (ATPase H+ transporting V0 subunit e1)
- DDR2 (discoidin domain receptor tyrosine kinase 2)
- ALDH3A1 (aldehyde dehydrogenase 3 family member A1)
- GATA3 (GATA binding protein 3)
- MAPKBP1 (mitogen-activated protein kinase binding protein 1)
- PLEKHH3 (pleckstrin homology, MyTH4 and FERM domain containing H3)
- LGR4 (leucine rich repeat containing G protein-coupled receptor 4)
- CDC5L (cell division cycle 5 like)
- YRDC (yrdC N6-threonylcarbamoyltransferase domain containing)
- KBTBD11 (kelch repeat and BTB domain containing 11)
- PRAMEF11 (PRAME family member 11)
- DTNA (dystrobrevin alpha)
- DCAF11 (DDB1 and CUL4 associated factor 11)
- DHRS12 (dehydrogenase/reductase 12)
- ALOX5AP (arachidonate 5-lipoxygenase activating protein)
- CHCHD7 (coiled-coil-helix-coiled-coil-helix domain containing 7)
- BLVRA (biliverdin reductase A)
- NTRK2 (neurotrophic receptor tyrosine kinase 2)
- ATP2B1 (ATPase plasma membrane Ca2+ transporting 1)
- IRF5 (interferon regulatory factor 5)
- FFAR2 (free fatty acid receptor 2)
- ATP6V1F (ATPase H+ transporting V1 subunit F)
- NPAS1 (neuronal PAS domain protein 1)
